# LJP006 HME1 3H-mitoxantrone-0.37

Organism: Homo sapiens
Source: Enrichr library LINCS L1000 Chem Pert
Set type: genes differentially expressed after treatment with a drug or compound
Resource: https://clue.io/

Up-regulated or higher (36):
- ACSL5 (acyl-CoA synthetase long chain family member 5)
- CD8A (CD8 subunit alpha)
- CDC25A (cell division cycle 25A)
- CDKN1A (cyclin dependent kinase inhibitor 1A)
- CDKN1C (cyclin dependent kinase inhibitor 1C)
- CPM (carboxypeptidase M)
- CXCL1 (C-X-C motif chemokine ligand 1)
- CXCL2 (C-X-C motif chemokine ligand 2)
- CXCL3 (C-X-C motif chemokine ligand 3)
- DACH1 (dachshund family transcription factor 1)
- FBLN1 (fibulin 1)
- FOSB (FosB proto-oncogene, AP-1 transcription factor subunit)
- GDF15 (growth differentiation factor 15)
- GUCY1B1 (guanylate cyclase 1 soluble subunit beta 1)
- HLA-DQB1 (major histocompatibility complex, class II, DQ beta 1)
- HOXA5 (homeobox A5)
- ICAM1 (intercellular adhesion molecule 1)
- IL1B (interleukin 1 beta)
- JCHAIN (joining chain of multimeric IgA and IgM)
- MAGEA3 (MAGE family member A3)
- MIR22HG (MIR22 host gene)
- NFKBIA (NFKB inhibitor alpha)
- NPTX2 (neuronal pentraxin 2)
- ODC1 (ornithine decarboxylase 1)
- PDE1A (phosphodiesterase 1A)
- PPBP (pro-platelet basic protein)
- RAD23B (RAD23 nucleotide excision repair protein B)
- ROBO1 (roundabout guidance receptor 1)
- SERPING1 (serpin family G member 1)
- SMYD2 (SET and MYND domain containing 2)
- STAT1 (signal transducer and activator of transcription 1)
- TCF21 (transcription factor 21)
- TCIM (transcriptional and immune response regulator)
- TSC22D1 (TSC22 domain family member 1)
- TUBB6 (tubulin beta 6 class V)
- UFM1 (ubiquitin fold modifier 1)

Down-regulated or lower (34):
- ACTN1 (actinin alpha 1)
- AK4 (adenylate kinase 4)
- AKR1B10 (aldo-keto reductase family 1 member B10)
- AZGP1 (alpha-2-glycoprotein 1, zinc-binding)
- BEX1 (brain expressed X-linked 1)
- CAPG (capping actin protein, gelsolin like)
- CCNF (cyclin F)
- CDCA4 (cell division cycle associated 4)
- CHGB (chromogranin B)
- COL9A3 (collagen type IX alpha 3 chain)
- DDC (dopa decarboxylase)
- DDIT4 (DNA damage inducible transcript 4)
- EGFR (epidermal growth factor receptor)
- FOSL1 (FOS like 1, AP-1 transcription factor subunit)
- FXYD5 (FXYD domain containing ion transport regulator 5)
- GRIA2 (glutamate ionotropic receptor AMPA type subunit 2)
- HMOX1 (heme oxygenase 1)
- IGF2BP3 (insulin like growth factor 2 mRNA binding protein 3)
- KLK5 (kallikrein related peptidase 5)
- LAT2 (linker for activation of T cells family member 2)
- MMP7 (matrix metallopeptidase 7)
- MT1F (metallothionein 1F)
- MT1G (metallothionein 1G)
- MX2 (MX dynamin like GTPase 2)
- NETO2 (neuropilin and tolloid like 2)
- NIBAN1 (niban apoptosis regulator 1)
- PGAM1 (phosphoglycerate mutase 1)
- PHLDA1 (pleckstrin homology like domain family A member 1)
- PLAC8 (placenta associated 8)
- PNMA2 (PNMA family member 2)
- SCG2 (secretogranin II)
- SNAP25 (synaptosome associated protein 25)
- SOBP (sine oculis binding protein homolog)
- THAP11 (THAP domain containing 11)
